Organism: Homo sapiens
Source: Harmonizome dataset NIBR DRUG-seq U2OS MoA Box Gene Expression Profiles
Set type: drug perturbation
Association: gene-drug perturbation associations by differential expression of gene following drug perturbation
Measurement: gene expression by RNA-seq

Increased expression (18):
- TGM2 (transglutaminase 2)
- MT2A (metallothionein 2A)
- ATP6V0B (ATPase H+ transporting V0 subunit b)
- TIMP1 (TIMP metallopeptidase inhibitor 1)
- PLXNB2 (plexin B2)
- CHRNA9 (cholinergic receptor nicotinic alpha 9 subunit)
- RNF145 (ring finger protein 145)
- CAV1 (caveolin 1)
- PHC2 (polyhomeotic homolog 2)
- ETV4 (ETS variant transcription factor 4)
- ITGB5 (integrin subunit beta 5)
- KISS1 (KiSS-1 metastasis suppressor)
- CTSB (cathepsin B)
- EPHA2 (EPH receptor A2)
- CCN2 (cellular communication network factor 2)
- SCG5 (secretogranin V)
- RHPN1 (rhophilin Rho GTPase binding protein 1)
- HMGA1 (high mobility group AT-hook 1)

Decreased expression (40):
- SCD (stearoyl-CoA desaturase)
- MSMO1 (methylsterol monooxygenase 1)
- FDFT1 (farnesyl-diphosphate farnesyltransferase 1)
- ERG28 (ergosterol biosynthesis 28 homolog)
- SH3D19 (SH3 domain containing 19)
- DHCR7 (7-dehydrocholesterol reductase)
- SOX4 (SRY-box transcription factor 4)
- FADS2 (fatty acid desaturase 2)
- LMBR1 (limb development membrane protein 1)
- AP1M2 (adaptor related protein complex 1 subunit mu 2)
- SREBF2 (sterol regulatory element binding transcription factor 2)
- MVK (mevalonate kinase)
- ACTG1 (actin gamma 1)
- QPRT (quinolinate phosphoribosyltransferase)
- HMGCS1 (3-hydroxy-3-methylglutaryl-CoA synthase 1)
- TPM1 (tropomyosin 1)
- RHOB (ras homolog family member B)
- INSIG1 (insulin induced gene 1)
- WNT11 (Wnt family member 11)
- TFDP2 (transcription factor Dp-2)
- SCO1 (synthesis of cytochrome C oxidase 1)
- PBDC1 (polysaccharide biosynthesis domain containing 1)
- SLC43A2 (solute carrier family 43 member 2)
- RAB11FIP4 (RAB11 family interacting protein 4)
- NPPB (natriuretic peptide B)
- DBI (diazepam binding inhibitor, acyl-CoA binding protein)
- PDLIM1 (PDZ and LIM domain 1)
- TMSB4X (thymosin beta 4 X-linked)
- FDPS (farnesyl diphosphate synthase)
- MVD (mevalonate diphosphate decarboxylase)
- LMCD1 (LIM and cysteine rich domains 1)
- CEBPG (CCAAT enhancer binding protein gamma)
- FBXO21 (F-box protein 21)
- FAM47E-STBD1 (FAM47E-STBD1 readthrough)
- WDR26 (WD repeat domain 26)
- AFF4 (ALF transcription elongation factor 4)
- CLPTM1L (CLPTM1 like)
- MUSK (muscle associated receptor tyrosine kinase)
- RAB32 (RAB32, member RAS oncogene family)
- PFKFB2 (6-phosphofructo-2-kinase/fructose-2,6-biphosphatase 2)

Gene list: BC-01-WO51_10uM
Dose=10uM, 2-[[(2S)-2-aminopropanoyl]amino]ethyl N-[4-(3-chlorophenyl)pyrimidin-2-yl]-N-[4-(trifluoromethyl)phenyl]carbamate (Novartis, 59841814)
Link: https://pubchem.ncbi.nlm.nih.gov/compound/59841814
